BRD-K91648652
Homo sapiens, Harmonizome dataset LINCS L1000 CMAP Chemical Perturbation Consensus Signatures

Set type: small molecule perturbation
Association: gene-small molecule associations by differential expression of gene following small molecule perturbation
Measurement: gene expression by L1000 assay

Increased expression (47):
- FRS2 (fibroblast growth factor receptor substrate 2)
- SCN3B (sodium voltage-gated channel beta subunit 3)
- FOXG1 (forkhead box G1)
- XPO7 (exportin 7)
- DENND1C (DENN domain containing 1C)
- ZNF232 (zinc finger protein 232)
- CLDN15 (claudin 15)
- ERICH1 (glutamate rich 1)
- PEPD (peptidase D)
- SIGIRR (single Ig and TIR domain containing)
- PLPP2 (phospholipid phosphatase 2)
- TRIM21 (tripartite motif containing 21)
- AP3B2 (adaptor related protein complex 3 subunit beta 2)
- THOC1 (THO complex subunit 1)
- AK5 (adenylate kinase 5)
- LGALS9 (galectin 9)
- FCMR (Fc mu receptor)
- METTL13 (methyltransferase 13, eEF1A N-terminus and K55)
- TSPO2 (translocator protein 2)
- FSD1 (fibronectin type III and SPRY domain containing 1)
- CERS6 (ceramide synthase 6)
- PCDH12 (protocadherin 12)
- SUZ12 (SUZ12 polycomb repressive complex 2 subunit)
- INA (internexin neuronal intermediate filament protein alpha)
- OR2B6 (olfactory receptor family 2 subfamily B member 6)
- ARHGEF38 (Rho guanine nucleotide exchange factor 38)
- BEND5 (BEN domain containing 5)
- POPDC3 (popeye domain cAMP effector 3)
- DFFB (DNA fragmentation factor subunit beta)
- PLEKHS1 (pleckstrin homology domain containing S1)
- RABEP1 (rabaptin, RAB GTPase binding effector protein 1)
- GNB1 (G protein subunit beta 1)
- RRAD (RRAD, Ras related glycolysis inhibitor and calcium channel regulator)
- EIF3K (eukaryotic translation initiation factor 3 subunit K)
- CAMKV (CaM kinase like vesicle associated)
- CA5BP1 (carbonic anhydrase 5B pseudogene 1)
- PAK1 (p21 (RAC1) activated kinase 1)
- DGKZ (diacylglycerol kinase zeta)
- SERHL2 (serine hydrolase like 2)
- ASIP (agouti signaling protein)
- CYP4F2 (cytochrome P450 family 4 subfamily F member 2)
- SLC2A6 (solute carrier family 2 member 6)
- CEACAM21 (CEA cell adhesion molecule 21)
- PRKAG2 (protein kinase AMP-activated non-catalytic subunit gamma 2)
- ADH5 (alcohol dehydrogenase 5 (class III), chi polypeptide)
- TASL (TLR adaptor interacting with endolysosomal SLC15A4)
- AP2A2 (adaptor related protein complex 2 subunit alpha 2)

Decreased expression (60):
- SYNGR3 (synaptogyrin 3)
- HS2ST1 (heparan sulfate 2-O-sulfotransferase 1)
- MT2A (metallothionein 2A)
- KIF2C (kinesin family member 2C)
- SLC24A3 (solute carrier family 24 member 3)
- CYBB (cytochrome b-245 beta chain)
- ESRP2 (epithelial splicing regulatory protein 2)
- SLC2A10 (solute carrier family 2 member 10)
- ESR2 (estrogen receptor 2)
- VWF (von Willebrand factor)
- NYNRIN (NYN domain and retroviral integrase containing)
- MYO1C (myosin IC)
- QPCT (glutaminyl-peptide cyclotransferase)
- MT1X (metallothionein 1X)
- TACC1 (transforming acidic coiled-coil containing protein 1)
- FAM110D (family with sequence similarity 110 member D)
- CYP11B2 (cytochrome P450 family 11 subfamily B member 2)
- ALDH1A1 (aldehyde dehydrogenase 1 family member A1)
- SLC35E1 (solute carrier family 35 member E1)
- SLC22A3 (solute carrier family 22 member 3)
- CORO1A (coronin 1A)
- COBLL1 (cordon-bleu WH2 repeat protein like 1)
- SAMSN1 (SAM domain, SH3 domain and nuclear localization signals 1)
- SRC (SRC proto-oncogene, non-receptor tyrosine kinase)
- GASK1B (golgi associated kinase 1B)
- TSPYL4 (TSPY like 4)
- CTDSPL (CTD small phosphatase like)
- BCAS1 (brain enriched myelin associated protein 1)
- QKI (QKI, KH domain containing RNA binding)
- FABP3 (fatty acid binding protein 3)
- SLC50A1 (solute carrier family 50 member 1)
- CPQ (carboxypeptidase Q)
- ACSL1 (acyl-CoA synthetase long chain family member 1)
- HOPX (HOP homeobox)
- OR7C1 (olfactory receptor family 7 subfamily C member 1)
- LINC02249 (long independently transcribed non-coding RNA 2249)
- WASHC4 (WASH complex subunit 4)
- COL5A2 (collagen type V alpha 2 chain)
- IGFBP7 (insulin like growth factor binding protein 7)
- ZHX3 (zinc fingers and homeoboxes 3)
- COG5 (component of oligomeric golgi complex 5)
- ST7 (suppression of tumorigenicity 7)
- SEPTIN10 (septin 10)
- CCR1 (C-C motif chemokine receptor 1)
- CHRD (chordin)
- VSTM4 (V-set and transmembrane domain containing 4)
- ST8SIA5 (ST8 alpha-N-acetyl-neuraminide alpha-2,8-sialyltransferase 5)
- AKAP4 (A-kinase anchoring protein 4)
- EIF5B (eukaryotic translation initiation factor 5B)
- MYOG (myogenin)
- SLC27A3 (solute carrier family 27 member 3)
- POU3F1 (POU class 3 homeobox 1)
- RBM4 (RNA binding motif protein 4)
- EVI5 (ecotropic viral integration site 5)
- COG2 (component of oligomeric golgi complex 2)
- SLC49A3 (solute carrier family 49 member 3)
- GLUD1 (glutamate dehydrogenase 1)
- ACRV1 (acrosomal vesicle protein 1)
- MT1H (metallothionein 1H)
- CCNE2 (cyclin E2)
